Organism: Mus musculus
Source: Enrichr library RNAseq Automatic GEO Signatures Mouse
Set type: genes differentially expressed between conditions of a GEO RNA-seq study

Up-regulated or higher (250):
Rgs20, Map3k19, Svep1, Rasgef1b, Gdpd2, Cxadr, Fcrl2, Erbb3, Idi1, Map7d2, Themis2, Hk2, Csf2rb, Alox5ap, Chga, Pcdhb6, Pcdh10, Gpt2, Trpc2, Kcnd2, Kcnn2, Bcl7a, Thbs1, Magt1, Slc12a2,
Acss1, Rps13, Thsd4, Wnt11, Tent5c, Igfbp5, Il12rb1, P2ry13, Lilrb4a, Ric3, Syt14, Gad2, Hbb-y, Cybb, Ms4a6c, Lman2l, Tmem47, Pcdhac2, Pf4, Cd163, C1galt1c1, Card9, Siglech, Smad7, Tmeff2,
Meis1, Dcdc2a, Pcdhb3, Zfp1007, Gm13323, Myh6, Cx3cr1, Gria1, Rab21, Tmem200c, Slc24a3, Ivd, Maf, Pdzrn3, Agmo, Cap2, Fcgr1, Pdgfc, H3c14, Cbr2, Slco4a1, B4galnt4, Fam177a2, Ranbp3l, Plxna3,
Cyp51, Slc24a2, Adam33, Casq2, Gabra4, Slc38a1, Mlxip, Gpx3, Cdh13, Spon1, Hspa2, P2ry6, Mall, Fam171b, Tnik, Tecrl, Myo1f, Kirrel3, Gm13477, C1qc, Lactb2, Fcgr2b, Ube2b, Eya1, Disp2,
Adgra1, Mpp2, Zfp612, Kcnk2, Ccdc88b, Pcdh9, Gm6293, St13, Tceal9, Cacnb4, Tent5a, Fcer1g, Adcyap1r1, Il10ra, Csf1r, Abat, St8sia3, Rarb, Bfsp2, Selplg, Gfap, 1700056E22Rik, Dnajc28, Gm266, Reps2,
Inhbb, Plau, Scg3, Igsf1, Msmo1, Drp2, C1qb, Arhgap45, Adamtsl3, Ccl2, Ccl3, Slitrk2, Efna2, Celsr3, Dctn5, Frmd5, Nrxn1, Tbxas1, Rtkn2, Matn4, Zswim5, Oxct1, Nnat, Hlf, Arhgap30,
Ccng1, Dpysl3, Tgfbi, Nckap1l, Cd84, Ntrk2, Crybb1, Rragd, Rgs7bp, Rab39b, P4ha1, Ppp2r2b, Bmpr1a, Tmem119, Hpgds, Cd300c2, Ace2, Slc35f1, Ogdhl, Zfp536, Id4, Eif3j1, Map3k5, Hbb-bt, Dlk1,
Sox1, Scoc, Erbb4, Tyrobp, Ccl7, Dclk1, Pstpip2, Tyr, Insm1, Abcc3, Ctss, Ms4a7, Neb, Pla2g4b, Mier2, Snapc1, Mpeg1, B4galt6, Zfhx4, Fasn, Tmx1, F13a1, Fcna, C1qa, Plek,
Fbxo4, Trem2, Pou2f2, Cfap20dc, B3galt2, Cd14, Stac, Csf3r, Tmem130, P2ry12, Hspa8, Gas1, Epha3, Ntm, Pik3ap1, Jam3, Nova1, Adcy2, Cd44, Elovl4, Arl6ip1, Ms4a6b, Dmp1, Cacybp, Trim30d,
St18, Clec10a, Osm, Gpc3, Gypa, Chst10, Pde4a, Lrrtm2, a, Sema4f, Adam8, Srp54b, Grem1, Ormdl1, Adra2a, Slit1, Clip4, Zfp874b, E130114P18Rik, Abhd3, Pdf, Runx1, Itgb8, Otulinl, Lratd1

Down-regulated or lower (250):
Isoc2b, Gm6311, Phykpl, Taok2, Med24, Maz, Vti1a, Hapln3, Yy2, Mvp, Mid1, Zfand1, Ceacam16, Wdr46, Apol7b, Gvin5, Rps2-ps6, Tlcd2, Ssc5d, Ndnf, B4galnt2, Furin, Fadd, Upb1, Hmga1b,
Pum3, Atxn1, Gm43587, Fbxw19, RP23-64O4.3, Mtbp, Mocs1, Rpap1, Mrpl3, Edn3, Phf7, Pcna-ps2, Prr5l, Cwc27, Zer1, Gm4617, Atxn7l2, Elmo2, Ppp1r10, Dnah17, Thoc5, Rfc3, Slc35a4, Kat2a, Mapk3,
Gdf9, Ret, Fgr, Gm6863, Cacna1a, Fam229b, Angel1, Ccdc73, Atp6v0c-ps2, Efl1, Spata25, Stox1, Rnps1-ps, Hirip3, Mybbp1a, Sptbn2, Zfp143, AI467606, Rps2-ps10, Adissp, Nfic, Zswim1, Zmiz2, Gnrh1, Bpifc,
Pagr1a, Tnxb, Trim30b, Wdr33, Mthfsd, Spn, Clcn7, Xlr3b, Cables2, Fcsk, Nrm, Agbl5, Dcaf5, AA986860, Pou6f1, Fbxl2, Nscme3l, Dhx35, Gm14292, Tssk4, Armc9, Mrpl48-ps, Ino80e, Calr3, Zfp273,
Sharpin, Cox10, Pop4, Arhgef1, Sap130, G6pdx, Pinx1, Tigd3, Carmil2, Gm10286, Zfp30, Septin1, Slc25a42, Mylpf, Bend3, Tctn1, 3830403N18Rik, Chchd2l2, Ptgir, Tmem219, Abcd1, Fancl, Gm14150, Bola2, Nudt16,
Tyw2, Tent2-ps1, Tmem87a, A530016L24Rik, Brd8dc, Uaca, Sirt6, Rgs3, Tbx6, Gm13002, Apobec1, Fbxl9, Trim68, Muc3a, Plpp5, Coro1a, Rin1, Armc6, Cyp4x1, Gm5977, Kif22, Abcf2, B4galt7, Tie1, Tbc1d10b,
Gm3055, Glo1-ps, Oas1c, Rrp12, Ccdc17, Hmgcs2, Hexim2, Srfbp1, Dennd2b, Eme2, Ppp4c, Pced1a, Nubp1, Cd79a, Ackr3, Zfp868, Prkab1, Dnd1, Ccdc112, Cd19, Mroh2a, Mtrf1, Map6, Brap, Pskh1,
GM20721, Prag1, Dnah7c, Det1, Gm4149, Zfp647, Kcnab3, Krabd3, Mllt1, Dedd, Xlr4b, Sgsh, Foxd2, Gm20474, Cstad, Smg5, Slc2a9, Cdipt, Dcaf4, Smpd5, GM20388, Gm12397, Polm, Acot2, Gm45062,
Scarf2, Aldoa, GM10025, Ypel3, Zfp629, Chlsn, Cd2bp2, Eif3j2, Bloc1s5, Trim34b, Gm5069, Ell, Mob3b, Npas1, Smpd4, GM26602, Pdcd5-ps, Gdpd3, Gm15542, Adh1, Gng7, Ccdc194, Bcl2l12, Tlcd3b, Ahcy,
Zfp1, Slc12a8, GM42742, Ltb4r1, Tgfbr3l, Dynlt1b, Cit, Spata7, Zfp423, Prrt2, Slx1b, Zfp696, Med15, Mxra7, Mfsd6l, Ptprcap, Nelfa, Kdm4b, Leo1, Gm10643, BC030499, Prox2, Hddc3, 1700028J19Rik, Kctd13

Gene set: Contribution 16P11 Autism Modeled GSE147790 1
Study: GSE147790
